Organism: Homo sapiens
Source: Enrichr library HDSigDB Human 2021
Set type: gene signatures collected for Huntington's disease research
Resource: https://www.hdinhd.org/

Genes (359):
SH3BGRL, IL1RAP, IGFBP5, NME3, PPP2R5D, COCH, PLPBP, TIMP2, AHSP, COX20, IGFBP3, IGHG1, QSOX1, NFS1, CORO1C, UPF1, CPQ, CLIC1, IRF2BPL, RPS17, PPARGC1A, FABP4, GALK1, TMOD2, ORM2,
SEPTIN6, RENBP, UBE2L6, OGN, ARF4, TIMM9, ADAM11, LYZ, SEPHS1, SHMT2, SPOCK1, THY1, H1-10, BRI3BP, TNFRSF21, COL1A2, RABGGTA, CHCHD3, MYH6, ITIH4, DNAJA2, RHEB, EXTL2, PGM2, APMAP,
NIF3L1, NUP210, PRSS2, PSMA4, ITIH3, AFM, DHRS4L2, LUM, TSPYL4, HRG, CNTN2, IPO7, C4A, HSDL1, RELN, ITIH2, C9, SERPINB6, ATL1, SSR4, LY6H, EPS8L2, PRKAR2A, SLC25A13, GRPEL1,
PLTP, NDUFV3, EIF3C, NID1, APOM, PRSS1, FAM162A, CPXM2, PRPF40A, TAGLN2, AFG3L1P, EHD3, CUL1, TSPAN7, PLCB1, COL3A1, DHRS1, APPL1, VMA22, GNG12, FXYD2, APOA4, SUGT1, EIF3F, GSN,
C4B, UQCC3, HACD3, SERPINB1, FGG, EGFR, ATP6V1G2, YKT6, MGST3, PSMB2, EHD4, CLEC3B, NAMPT, F2, TSFM, SERPINF2, HSBP1, AP3B2, RBM39, DCN, GNG11, IGFBP2, EFEMP1, LBP, SNCG,
PSMA1, HGFAC, RARRES2, SPARC, CD5L, HEBP1, AHSG, FN1, CHORDC1, LACTB, DMTN, TPM2, CDIPT, SERPINA3, HEPHL1, NT5C3A, S100A6, RBX1, CPB2, PPP1R1B, RER1, C1R, MRRF, PON1, PITRM1,
ANP32B, THUMPD1, SUCLG2, PYCARD, AEBP1, RAB8A, TARS1, MAN1A1, RABGGTB, RTN3, IGFBP4, ALDH18A1, OPCML, KCTD8, A1BG, DNPEP, PCYOX1, LGALS3BP, GPLD1, PDCD6IP, KNG1, SERPINA1, GSTT1, RALA, NADK2,
SMC1A, CDS2, RAB13, C4B_2, FBLN1, CSF1R, SPAG7, PTPRN2, CFD, MAP6D1, COLEC12, ASAH1, SERPINF1, TSNAX, TCN2, APOH, SCFD1, CDH2, CENPH, UBAP2L, PDK3, FLOT2, HMGN3, MAN2B1, LAMA4,
INPP4B, EIF2S3, HPX, CES1, TTYH1, SERPING1, DBN1, SERPIND1, TXNRD1, AKAP12, B4GAT1, SRSF12, ADD2, ABHD14B, SEZ6L, LSM14B, CTNNA1, RAB1B, TIMM50, NBL1, PRXL2B, IGHG4, FDXR, FAM3C, LIFR,
FBLN5, RBP4, ISLR, PAICS, SELENBP1, PRSS3, FMOD, MYH7, COL1A1, RHOC, MIMS1, SERPINI1, RBMXL2, SERPINA6, PPIL1, IGHG2, PPDPF, ARMC1, PSMB3, PIN1, ITPA, CPN1, PRELP, RUVBL2, CES1P1,
CMAS, RICTOR, RBMX, CP, TPP1, GPC1, NPTX1, RNASE4, APOC3, USO1, UBXN1, SERPINC1, AAMDC, DHRS4L1, PITHD1, SCAMP5, PF4V1, SART3, PSMD12, LRG1, CAPG, PRRT3, BUB3, PLG, DNAJB11,
ORM1, PRSS3P2, SH3BGRL3, CRIP1, SELENOP, PLIN4, ENPP5, HSPB6, ACTR10, LAP3, CTSS, ABHD16A, EIF2S3B, SF3B5, SLC17A6, IGHG3, VPS28, PARVB, FARSB, EIF3I, APOA2, LSAMP, CFB, CPN2, TOMM40,
NOL3, PTPN23, ASPN, FTH1, SYCP3, MYBPC2, GKN3P, HSPG2, RMDN3, SORL1, OPALIN, PMM2, VARS1, LAMTOR5, PPP1R1A, C2, PCOLCE, SGTB, TRAP1, IFNAR2, ECM1, PLEC, AFG3L2, IGFBP7, IGKC,
RBM17, HDDC3, GSTK1, LYPLA2, MPI, CTSZ, TIMM8B, LRP1, DHRS4, ITIH1, CRIP2, ITIH5, VWA5A, GC, RAB1C, PAK2, SLC28A2, PF4, EIF3CL, SMPX, RDH13, OMG, GGH, UBQLN1, EDF1,
NBEA, TRIR, MICOS10-NBL1, NT5DC3, GDA, CKAP4, RAB8B, CFI, SRSF10

Set: Up-regulated Proteins In Cerebrospinal Fluid Of 8 Wk R6/2 Mice PXD004973
